# CPC006 VCAP 24H-rottlerin ncgc00025228-11-9.68

Organism: Homo sapiens
Source: Enrichr library LINCS L1000 Chem Pert
Set type: genes differentially expressed after treatment with a drug or compound
Resource: https://clue.io/

Up-regulated or higher (58):
- BATF (basic leucine zipper ATF-like transcription factor)
- ERAL1 (Era like 12S mitochondrial rRNA chaperone 1)
- GHR (growth hormone receptor)
- GNB5 (G protein subunit beta 5)
- ABCC6 (ATP binding cassette subfamily C member 6)
- TCP11L1 (t-complex 11 like 1)
- AK2 (adenylate kinase 2)
- CALU (calumenin)
- CD55 (CD55 molecule (Cromer blood group))
- FAIM (Fas apoptotic inhibitory molecule)
- TLCD3A (TLC domain containing 3A)
- HTR5A (5-hydroxytryptamine receptor 5A)
- EDDM3B (epididymal protein 3B)
- NTRK2 (neurotrophic receptor tyrosine kinase 2)
- TANK (TRAF family member associated NFKB activator)
- CBFA2T2 (CBFA2/RUNX1 partner transcriptional co-repressor 2)
- AASS (aminoadipate-semialdehyde synthase)
- IFT122 (intraflagellar transport 122)
- ASAP2 (ArfGAP with SH3 domain, ankyrin repeat and PH domain 2)
- NOTCH1 (notch receptor 1)
- DFFB (DNA fragmentation factor subunit beta)
- EFCAB11 (EF-hand calcium binding domain 11)
- NPRL2 (NPR2 like, GATOR1 complex subunit)
- ALMS1 (ALMS1 centrosome and basal body associated protein)
- PTN (pleiotrophin)
- PLCE1 (phospholipase C epsilon 1)
- CDKN2D (cyclin dependent kinase inhibitor 2D)
- NRG1 (neuregulin 1)
- EDA (ectodysplasin A)
- CLTA (clathrin light chain A)
- ABCA4 (ATP binding cassette subfamily A member 4)
- CBLL1 (Cbl proto-oncogene like 1)
- GADD45B (growth arrest and DNA damage inducible beta)
- CHRDL1 (chordin like 1)
- GRN (granulin precursor)
- CLN5 (CLN5 lysosomal BMP synthase)
- FERMT2 (FERM domain containing kindlin 2)
- ZC3H7B (zinc finger CCCH-type containing 7B)
- APC2 (APC regulator of Wnt signaling pathway 2)
- EIF1AX (eukaryotic translation initiation factor 1A X-linked)
- FLJ42627 (uncharacterized LOC645644)
- EPM2A (EPM2A glucan phosphatase, laforin)
- DCAF11 (DDB1 and CUL4 associated factor 11)
- ATP2B3 (ATPase plasma membrane Ca2+ transporting 3)
- PDGFRA (platelet derived growth factor receptor alpha)
- NAXD (NAD(P)HX dehydratase)
- CIZ1 (CDKN1A interacting zinc finger protein 1)
- ALDH6A1 (aldehyde dehydrogenase 6 family member A1)
- ACTL7A (actin like 7A)
- SYK (spleen associated tyrosine kinase)
- ADH5 (alcohol dehydrogenase 5 (class III), chi polypeptide)
- DSG2 (desmoglein 2)
- SLC2A6 (solute carrier family 2 member 6)
- SKIC2 (SKI2 subunit of superkiller complex)
- CACYBP (calcyclin binding protein)
- SIRT3 (sirtuin 3)
- COL4A3 (collagen type IV alpha 3 chain)
- EPAS1 (endothelial PAS domain protein 1)

Down-regulated or lower (13):
- AKTIP (AKT interacting protein)
- ANO10 (anoctamin 10)
- ATP2A2 (ATPase sarcoplasmic/endoplasmic reticulum Ca2+ transporting 2)
- CHI3L1 (chitinase 3 like 1)
- CYP2C9 (cytochrome P450 family 2 subfamily C member 9)
- DDX19A (DEAD-box helicase 19A)
- GATA3 (GATA binding protein 3)
- KIFBP (kinesin family binding protein)
- MAPKBP1 (mitogen-activated protein kinase binding protein 1)
- NOLC1 (nucleolar and coiled-body phosphoprotein 1)
- SHTN1 (shootin 1)
- TM4SF1 (transmembrane 4 L six family member 1)
- ZNF93 (zinc finger protein 93)
